Organism: Homo sapiens
Source: Enrichr library LINCS L1000 Chem Pert Consensus Sigs
Set type: genes differentially expressed after treatment with a drug or compound
Resource: https://maayanlab.cloud/sigcom-lincs/#/Download

Up-regulated or higher (241):
ABLIM1, ACAT2, ACD, ACKR3, ADGRG6, ADIRF, AGT, AK4, ALCAM, ALDH3B2, ANOS1, ANXA3, AP2M1, APEX1, AREG, ASCL1, AURKB, B4GALT6, BMP2, C1QBP, CA9, CAD, CAMK2N1, CAPRIN1, CAVIN2,
CCDC85B, CCNE2, CD36, CDC7, CDCA4, CDKN2C, CHRDL1, CLGN, CLIC3, CLIC4, CORO1C, CPE, CREB1, CRIP2, CRK, CRYBG1, CSPG5, CX3CL1, CXADR, CXCL10, CXCL11, CXCL9, CYB5A, DACH1, DALRD3,
DBI, DCK, DCX, DFFB, DHFR, DKC1, DNAJC12, DPP4, DPYSL3, DSCC1, DUSP11, E2F5, EAF2, EBP, EIF1AY, EIF5, EIF5A, EMCN, ENO1, ENOPH1, ETV1, EXOSC4, F2R, FABP4, FABP5,
FAM13A, FAM216A, FANCL, FASTKD3, FBP1, FBXO5, FEN1, FERMT1, GAL, GALNT3, GAS2, GATM, GBP1, GCA, GEMIN4, GINS2, GPM6A, GTF2I, GUCY1A1, HADH, HAT1, HELLS, HES1, HGF, HMG20B,
HMGN5, HNRNPD, HNRNPM, ID1, IDH3A, IFRD2, IRF8, IRX5, ISOC1, ITGAE, KCNN2, KHDRBS3, KL, LMNB2, LSM6, LSM7, MAD2L1, MAP7, MAPKAPK3, MARCKS, MCM3, MCM4, MCM6, MCTP1, MED14,
MEX3D, MREG, MRPL20, MRPS12, MRPS16, MRTO4, MSH2, MTCH2, MYBL1, NCAPG, NDN, NEBL, NFIB, NFKBIA, NOP16, NPY1R, NR2F1, NREP, NSD2, OAT, OIP5, PAK1IP1, PARPBP, PBX3, PCBP1,
PDSS1, PDZK1, PEG10, PEX3, PFAS, PLAC8, PLEK, PLK2, PODXL, POLA2, POLE2, POLG2, POLR3G, PPA1, PPIF, PPP1R14B, PRIM1, PRMT5, PRPF4, PSMA6, PUF60, PUS1, PWP1, RAB32, RAB38,
RAD51, RARRES2, RDH14, REXO5, RFC3, ROBO1, RPRD1A, RRM2, RUFY3, S100A7, SDC1, SELE, SIRT3, SLC14A1, SLC15A2, SLC17A3, SLC25A32, SLC4A4, SLC5A6, SLC6A8, SNX7, SORL1, SOWAHC, SOX11, SOX9,
SPRY2, SPTSSA, SRM, SRSF1, SRSF7, SST, ST6GALNAC5, SUB1, SUPV3L1, SUV39H1, TAF9B, TAP1, TARDBP, TBC1D9, TFDP1, TFF1, TFRC, TM4SF1, TMEM165, TMSB15A, TMX1, TOX3, TRMT61B, TSEN2, TSPAN12,
TSR1, TTC27, TTC39A, TUBB2A, TUBG1, TXNDC9, TYRP1, UBE2E3, URI1, USP1, USP46, VRK1, YEATS4, ZNF185, ZNF586, ZNF721

Down-regulated or lower (249):
ABCC1, ABCG1, ABHD4, ACOT13, ACTG2, ADCY7, ADM, AGAP1, AKAP9, AKR1B1, AKR1B10, AKR1C1, AKR1C2, AKR1C3, ALDH1A1, ANXA1, APOD, ATF3, ATG4A, AVPI1, BAG3, BPIFA1, BRD2, BRD4, BTG1,
C1QA, C1R, C1S, C3, C3AR1, CASP7, CBS, CCL18, CCL21, CD14, CD163, CD4, CD55, CEBPB, CEMIP, CFI, CHORDC1, CLDN8, COL11A1, COL15A1, COL1A1, COL4A5, COL5A2, COL6A2, COL9A3,
CP, CPM, CRISP3, CSRP1, CTSH, CTSZ, CXCL8, CYBB, CYP1A1, CYP1B1, DDIT3, DDIT4, DDR2, DHRS9, DKK1, DNAJB1, DNAJB2, DNAJB4, DNAJB9, DRC9, DYNLRB1, EDN3, EFHC2, ENPP2, ENTPD4,
EPHX1, ERGIC3, EYA2, F13A1, F3, FADS1, FAM171A1, FAXDC2, FGF9, FGFR2, FMOD, FOLR2, FOXO1, FOXO4, FTH1, FUCA1, FXR1, FXYD5, FYB1, GABARAPL1, GABRP, GADD45B, GCLM, GCNT3, GLRX,
GLUL, GPNMB, GPRC5A, GRB7, GRIA2, GSDMB, GSR, HCLS1, HDLBP, HERPUD1, HLA-DQA1, HLA-DRB1, HMGCR, HMOX1, HSPA1A, HSPA2, HSPA6, HSPB8, HSPH1, IFI6, IGF2BP3, IGFBP5, IKZF1, IL6, IL7R,
IPO13, IQCK, IRS2, ISLR, LARP6, LCN2, LEF1, LGR5, LOXL2, LPAR1, LRP1, LTF, MAFB, MAOA, MAP1A, MARCO, MDK, ME1, MECOM, MKNK1, MLXIP, MMP7, MMP9, MS4A4A, MS4A6A,
MSX1, MT1M, MT1X, MUC4, MVP, MX1, MYH14, NCALD, NCK1, NFAT5, NFE2L1, NOTCH3, NPC2, NUCB2, NUPR1, OGDHL, OLFML3, P4HA2, PAMR1, PCOLCE, PDGFRA, PDIA4, PER2, PGAP3, PLD3,
PLEKHB1, PLTP, PMP22, POLR2I, PPP1R15A, PRAME, PTGDS, PTPRM, QPRT, RAMP1, RARRES1, RCAN1, RGS4, RNASE1, S100A8, S100A9, S100P, SAT1, SCGB1A1, SCGB1D2, SCGB2A1, SCPEP1, SDC3, SEC62, SECISBP2L,
SERPINA3, SERPINA5, SERPINF1, SERPING1, SERPINH1, SFRP1, SHC1, SIGLEC1, SIK1, SLA, SLC2A3, SLC35F2, SLC7A11, SLCO2B1, SLPI, SNAP25, SORBS2, SPARCL1, STAP1, STAT6, STC2, STUB1, SULT1A1, SULT1A2, TBC1D4,
TCN1, TGFBI, TGFBR3, TMBIM1, TPPP3, TPSAB1, TPSB2, TPST2, TRIM2, TSKU, TSPAN7, TSPYL2, TXNRD1, UBE2L6, UCHL1, UFC1, UGDH, VEGFA, VPS28, VSIG4, VTCN1, WFDC2, ZBTB16, ZNF395

Gene set: ST-059620
